Organism: Homo sapiens
Source: Enrichr library LINCS L1000 Chem Pert Consensus Sigs
Set type: genes differentially expressed after treatment with a drug or compound
Resource: https://maayanlab.cloud/sigcom-lincs/#/Download

Up-regulated or higher (245):
AASDHPPT, ACOX2, ACTA2, ACTN1, ACTR2, ADO, AHNAK2, AHR, AKAP7, AKAP8L, AKR7A2, ALDH1B1, ANGPT1, APLP2, APOBEC3G, ARHGEF3, ARL6IP5, ARPC5L, AZGP1, BCAS1, BEX1, BMP4, BTG3, C1R, CAPN9,
CASP8, CAST, CCND2, CD70, CD82, CDC42EP3, CDCA4, CDK1, CDKN1B, CDS1, CEACAM5, CEACAM6, CEACAM7, CHEK1, CKB, CLC, CLDND1, CLTC, CNOT8, COG7, COL11A1, CSPG5, CST6, CXADR, CYCS,
CYP1B1, DACH1, DBF4, DCK, DDA1, DES, DHRS2, DSP, DTL, DYNLT3, E2F2, EAPP, EFEMP1, EGR2, ELP1, EMP3, ENC1, EPHB2, EXPH5, FCER2, FERMT1, FEZ1, FGF9, FHOD3, FKBP14,
FLNA, FOSL1, FOXF2, FXYD3, FZD2, GALE, GALNT12, GDE1, GGH, GLIPR1, GNAS, GNPTAB, GOLM1, GPM6A, GPR87, GREM2, GSTT1, GTPBP8, HBD, HDAC2, HEPH, HNRNPAB, HOPX, HSD11B2, ICAM4,
IL10RB, INAVA, ITGA8, ITM2C, KCNN4, KCTD5, KDM5D, KIF5B, KRT13, KRT19, KRT20, LEF1, LGALS1, LGALS3, LGR5, LMNA, LMO2, MAGEB2, MAPKAP1, MAPRE1, MEIS1, MELK, MFF, MMP7, MRPS2,
MSLN, MSMB, MTMR11, MYBL1, NACC2, NDUFA8, NETO2, NFIL3, NR2F1, NRIP1, NT5DC2, OLFM4, OPN3, ORC1, PACSIN3, PBX3, PCBP4, PCNA, PCP4, PCYOX1, PDGFC, PDLIM3, PEG3, PHLDA1, PIN1,
PLAT, PLCB4, PLEKHF2, PMPCA, PNMA1, PON2, POSTN, PPP2R5E, PRKD3, PSAP, PSCA, PTGER4, PTP4A1, PTPRN2, QPCT, RAC2, RANBP9, RBM34, REEP1, RHOBTB3, RNF128, RNF138, RRM2, RRS1, RTN1,
S100A10, S100A14, S100A2, S100A6, S100A7, S100A8, S100P, SATB2, SERPINB5, SINHCAF, SLC14A1, SLC16A1, SLC30A1, SLC4A4, SLC5A6, SLC6A8, SMAGP, SMC2, SNAPC3, SORBS2, SORD, SOWAHC, SPINK1, STK17A, STK26,
STK38L, STRAP, TACC1, TAGLN, TCN1, TCTA, TDRD7, TEX10, TGFA, TGFBI, TIGAR, TIPARP, TLE4, TMEM158, TMEM165, TMEM255A, TMEM45A, TMX4, TNNT1, TPM4, TPPP3, TPSAB1, TPSB2, TUBA1A, TUBB3,
TUBB4B, TYMS, UBAC1, UBE2S, UBE3C, UFD1, UPK1A, UQCRC2, USP7, VANGL1, VCAN, VDAC3, VDR, VGLL4, WASHC4, WBP11, YWHAQ, ZDHHC11, ZNF264, ZNF365

Down-regulated or lower (243):
ABCG1, ACSL4, ADA2, ADGRF5, ADGRG6, AKR1B10, AKR1C1, AKR1C2, AKR1C3, ALCAM, ALDH2, ALOX5, APBB2, APOC1, AQP1, ARHGAP29, ARHGEF10, ARMCX1, ARMCX2, ARMCX3, ARMCX6, AUTS2, BASP1, BCAM, BCL3,
BMP2, C1QB, C4BPA, CASP10, CAV1, CAV2, CBS, CCN2, CD27, CD38, CD48, CD55, CD72, CD93, CDK5RAP3, CETN3, CFB, CFDP1, CHAC1, CITED2, CLEC2B, CLGN, CNPY3, COG4, COL1A2,
COL6A1, COL6A3, CP, CPT1A, CTSL, CXCL1, CXCL10, CXCL5, CXCL6, CXCL9, CYBA, DCXR, DDIT3, DDR2, DEPP1, DHCR24, DNAJB1, DOK5, EHD2, ERBB4, ERG, ESD, ESR1, EVA1B, EXT1,
F5, FARP1, FASN, FCER1G, FGB, FGL1, FST, FXR1, G0S2, GCLM, GJA1, GLA, GOLGA8A, GPX3, GRAMD2B, GRK5, GRN, HAL, HMBOX1, HMOX1, HS3ST2, HSPA2, HSPA6, HSPH1, ICAM2,
IDO1, IFIT1, IFITM1, IGFBP2, IGFBP4, IKZF1, IL1R1, INSR, INTS3, JADE1, KLHL21, KLHL24, LAMP3, LRIG1, LRRC17, LSM5, LTBP3, LYVE1, MAN1A1, MCCC2, MME, MMP10, MMP3, MRPS16, MT1G,
MT1H, MT1HL1, MTUS1, MYH10, NAT1, NAV2, NEFM, NEU1, NFAT5, NID2, NKTR, NOTCH2NLA, NPY, NTS, NUDT9, NUP85, OXA1L, OXTR, P2RY13, PCM1, PCOLCE, PDE8A, PFKFB3, PGGHG, PIP,
PLAAT3, PLIN2, PLXNA1, PLXNC1, PNOC, POLD4, POMZP3, POPDC3, PPDPF, PRG4, PTBP2, PTGS2, PTH2R, PTHLH, PTPRK, RABGGTB, RAPGEF5, RBPMS, RELB, RETREG1, RFNG, RFTN1, RGCC, RGS10, RGS5,
RIDA, RRAGD, RUFY2, S1PR1, SAT1, SBNO2, SCGB2A2, SCUBE2, SEC14L1, SELE, SELENOP, SERPINA3, SERPINF1, SERPING1, SF3A2, SHB, SLA, SLC15A2, SLC38A1, SLC39A14, SLC46A3, SLPI, SMARCA1, SMCO4, SNX7,
SORBS3, SPINT2, SREBF1, STC1, SYNGR2, SYT1, TBC1D9, TCF7L1, TCL1A, TDO2, TFF3, TFPI2, THBD, TIMM9, TM4SF4, TMEM135, TMEM176A, TNC, TNFRSF11B, TRIM22, TRPS1, TSC22D3, TSPAN14, TSPYL5, TUBB6,
TWIST1, TXNDC9, UCP2, UGT2B28, VCAM1, VNN1, VTCN1, VWF, WBP2, WFDC2, WIPI1, XBP1, ZBTB18, ZBTB20, ZFP36, ZHX2, ZNF423, ZNF721

Gene set: L-803087
